# CPC006 PC3 6H-BRD-K81473043-0.35

Organism: Homo sapiens
Source: Enrichr library LINCS L1000 Chem Pert
Set type: genes differentially expressed after treatment with a drug or compound
Resource: https://clue.io/

Up-regulated or higher (32):
TAPBPL FKBP1A IGHM STIMATE BSPRY HSPH1 FNBP1 CENPC GM2A RPL39L ARSD YRDC ZNF586 CASP1 AURKA CNGB3 PHGDH GAPDH RASGRP3 HSP90B1 RITA1 AKAP8L NREP KBTBD11 POLG2
PTK2B COL11A2 EML3 DVL1 CRK ARID1A DICER1

Down-regulated or lower (30):
- ARID5B (AT-rich interaction domain 5B)
- HS6ST1 (heparan sulfate 6-O-sulfotransferase 1)
- ZSCAN12 (zinc finger and SCAN domain containing 12)
- ARHGAP35 (Rho GTPase activating protein 35)
- APOE (apolipoprotein E)
- CARMIL1 (capping protein regulator and myosin 1 linker 1)
- LHCGR (luteinizing hormone/choriogonadotropin receptor)
- DTNB (dystrobrevin beta)
- ASMT (acetylserotonin O-methyltransferase)
- BHMT2 (betaine--homocysteine S-methyltransferase 2)
- CEP164 (centrosomal protein 164)
- ZSCAN16 (zinc finger and SCAN domain containing 16)
- KCNH6 (potassium voltage-gated channel subfamily H member 6)
- ZZEF1 (zinc finger ZZ-type and EF-hand domain containing 1)
- CHN2 (chimerin 2)
- HTR3A (5-hydroxytryptamine receptor 3A)
- CASP10 (caspase 10)
- CENPS (centromere protein S)
- DAXX (death domain associated protein)
- DLEC1 (DLEC1 cilia and flagella associated protein)
- KIRREL1 (kirre like nephrin family adhesion molecule 1)
- BAIAP2 (BAR/IMD domain containing adaptor protein 2)
- CEP85 (centrosomal protein 85)
- TLCD3A (TLC domain containing 3A)
- ATF1 (activating transcription factor 1)
- PLCB3 (phospholipase C beta 3)
- RUVBL1 (RuvB like AAA ATPase 1)
- PPP1R17 (protein phosphatase 1 regulatory subunit 17)
- HNRNPH3 (heterogeneous nuclear ribonucleoprotein H3)
- FXYD7 (FXYD domain containing ion transport regulator 7)
